Organism: Homo sapiens
Source: Harmonizome dataset CM4AI KOLF21J CRISPRi Gene Perturbation Atlas
Set type: gene perturbation
Association: gene-gene perturbation associations by differential expression of gene A following perturbation of gene B
Measurement: gene expression by RNA-seq

Increased expression (358):
ABCC3, OSGIN1, ECEL1, CYP4A11, LMO2, KCNJ1, KCNJ2, TRIL, NOL6, PPTC7, GDNF, LRG1, MED18, MORN2, TGFB2, ZNF233, CA4, MAP7D2, PDLIM4, TNK1, ABCC8, ADCYAP1R1, CFAP70, RELL2, SLC5A8,
CDH3, ADAMTS9, JAG2, NPR1, GPR162, CD1D, JUNB, PLIN1, SPINK6, CTHRC1, SYDE1, PRODH, FOXB1, ZNF30, ANG, LHX1, DGKG, SGCG, CAMK1G, PROM2, SMCO2, ELL3, HIGD1C, MAFK, FXYD7,
KAT2B, IRX5, ZNF619, R3HCC1, GPA33, SPON2, HMX2, SHISA7, PARP10, GLIS1, UMODL1, OR6A2, MROH6, ZBTB32, S100A2, HIPK4, BRICD5, MRO, CATSPERQ, TTC5, CLCN1, TMC1, BRPF1, GALNT9, SACM1L,
IRF2-DT, HAO2, OTOG, OTOA, LRRC75B, C2orf72, CAPN6, ADPRHL1, CCER2, PNLIPRP2, GBGT1, LMNTD2, TRIM38, NBPF10, DOK6, XKR5, FASTKD5, TMOD4, NFIX, FYB1, RPS21-DT, NOTCH2NLB, ACP4, H1-8, GARIN1B,
METTL25B, H4C2, RNF227, SLC49A3, WASHC1, SHISAL1, MYOCOS, HASPIN, ASDURF, TEDC1, TEPSIN, TBX10, HSH2D, FAM178B, ARHGAP9, LIX1, ACTA1, GLYCTK, KCNG2, PTPRN, PRB3, MTNR1A, SLC4A10, COX7A1, HINT3,
NKX3-1, HHEX, FSIP1, OVGP1, DSCAML1, CXCL16, RNF40, C4orf50, CNGA4, PYROXD1, ABHD15, C3, ADPRH, C7orf57, ZNF862, C1QTNF2, ZNF256, ESR1, TSPO, EID3, TLR8, RPL15, STYK1, SIX3, TMEM81,
DOCK8, PLA2G4B, FANK1, MAPT, UTS2B, ME3, TTYH2, ZNHIT2, NCR3LG1, MOB3C, CCDC159, LIME1, HLA-DOB, SMYD2, TMEM150A, ABCB4, ZNF385C, BAG4, ARL13A, GSAP, MXRA5, ARL11, ZKSCAN4, ZMYND12, VMAC,
APOBEC2, CCDC158, CTF1, EFCAB8, LYG1, PIH1D2, THTPA, SLCO2A1, TNFRSF25, CCDC74B, KRT222, HTR1E, ZNF548, F2RL3, SIT1, PEBP4, NDNF, CHI3L2, LYL1, TMEM130, RHPN1, XK, VILL, BRDT, CLC,
DYDC2, ZFAND2B, LIMCH1, PLET1, LRRC3, ICA1L, SHC2, GPNMB, GPRC6A, LY6G5C, C17orf100, KCNH3, AHRR, KCNH6, KCNA7, SLC8A3, ADM5, NOS2, ZNF829, ADRA1D, RPE, LAG3, NATD1, NTNG2, TAS2R46,
NR1D1, SLC17A3, ZPLD1, SYT7, TTC36, SAP30, FBXO15, EXD1, INSL6, NUTM2D, NUTM2G, TFIP11, PAOX, SHOX, INSM1, FZD1, SDS, IP6K3, ABHD6, MYO15A, AOC3, TXN2, RNF222, RAPGEF3, LY6G6D,
ANAPC5, RIBC2, FAT2, GNMT, SEMA7A, ZNF497, TIMP4, CTSO, RBM24, RAB42, ENKD1, HSDL2, FGF13, TSC22D4, AKNA, SUV39H1, TPT1, SLC35F5, CLMN, SSU72, HDAC1, PRKRIP1, TNFRSF12A, INKA2, PRDM14,
TRMT1, GRID2, FASTKD4, UBE2V1, SLC35B4, EIPR1, TSPYL1, TTC4, HNRNPA1, MACROD2, ODC1, KDM5B, ATP5IF1, RPL35, CCDC146, PLCL2, SCAF11, GFUS, WDR19, SLCO5A1, ZNF277, BECN1, IL1RAPL1, ERCC2, ARHGAP23,
MRPS34, FBLN1, NDUFA10, ALCAM, GOPC, PSMC5, SALL1, HIGD1A, PSMC3, NCBP3, PBRM1, TOMM7, SH3PXD2B, MYLIP, ESD, CNNM4, FBXL6, DNAJC30, MRPS14, SYT17, TOGARAM1, MED27, C5orf22, PHF6, SCRN3,
FBXO11, ZNF813, INPP5B, CHCHD5, DPM1, POLRMT, WIPF3, CCNP, SEMG1, MARCHF10, DORIP1, CTBP2, TSPEAR, SPATA18, ATP8B3, SARDH, PDGFRB, SFT2D2, JUN, UBC, SLC43A3, CA3, KCNQ4, EPHA3, TBCCD1,
IPO13, PRX, C3orf70, EVL, TOMM6, FARP2, MPST, COA8

Decreased expression (166):
DYRK2, ZNF706, PLCG1, MCAT, PSMA6, PTPRR, PEX6, PFKM, ERCC3, LASP1, LFNG, SDF2, MICB, SLCO6A1, DNAJB1, RALB, TRIM46, GPR141, PURG, USP32, ACADSB, POLN, PHF14, CDKL1, FKBP7,
SPC24, CABYR, USP4, FAM76A, CFAP92, MYH14, RHBDL3, TAP2, ELP4, TBC1D8B, RPUSD1, NANOS1, TSPOAP1, ZNF554, KRABD2, KIF25, ATG16L2, BFSP1, SPR, NUDT4B, VCF2, ACADS, SSPN, ASB2, PRRG3,
FAM174A, FBXW12, FAM124B, RUNDC1, TMEM229A, CTBS, GLIPR1L1, RFXANK, GOLGA1, DNER, HSD11B1L, PPP1R1C, FN3K, ADAM33, TNFSF11, SEPSECS, NPHP1, C22orf23, C4orf33, MGAT5B, KIF26A, ALPK1, NAT9, AOAH, RWDD2B,
CDC50B, CNBD1, RNASEH2C, SPTBN4, MYCBP2, LRRC4B, SIGIRR, SLC35C1, ENOX1, ZNF391, POLG, CAMK2N2, TMC5, IL20RB, ZNF658, ADAM9, FIG4, ANAPC4, CRYBG3, CCP110, C6orf120, TTC38, THAP8, DGCR6L, GALNT8,
TST, ATP6V0D1, BRAF, SSR1, SOX13, TMEM106A, SPPL2B, FBXO17, SMO, EML4, SNRNP48, SLC25A33, PAIP2B, RPGR, TMEM39B, SLC66A3, SELENOI, HDDC3, LPL, CIBAR1, MSRA, SNAPIN, ZDHHC6, ARHGAP10, ZNF564,
PIAS4, NT5DC1, CDC42BPB, MAGI3, LIPA, GUK1, SMTN, ATF5, UTF1, DDX60L, UBQLN2, MRNIP, CXXC1, SYCP2L, AFAP1L2, SYK, GORAB, MTG2, MAP3K14, HLA-DOA, COA5, HTR7, DSCC1, MAPK1IP1L, MAF,
LZTS1, GPN1, JAK2, ZNF655, MYBBP1A, PTOV1, CDK5RAP2, NIBAN2, TIMMDC1, TLE5, LUC7L2, DLG5, SF3B2, VAT1L, NFE2L2, EBAG9

Set: U2AF1
U2 small nuclear RNA auxiliary factor 1. This gene belongs to the splicing factor SR family of genes. U2 auxiliary factor, comprising a large and a small subunit, is a non-snRNP protein required for the binding of U2 snRNP to the pre-mRNA branch site. This gene encodes the small subunit which plays a critical role in both constitutive and enhancer-dependent RNA splicing by directly mediating interactions between the large subunit and proteins bound to the enhancers. Alternatively spliced transcript variants encoding different isoforms have been identified. [provided by RefSeq, Jul 2008] (NCBI Entrez Gene Database, 7307)
